# SLC18A1

Organism: Homo sapiens
Source: Harmonizome dataset LINCS L1000 CMAP CRISPR Knockout Consensus Signatures
Set type: gene perturbation
Association: gene-gene associations by differential expression of gene A following perturbation of gene B
Measurement: gene expression by L1000 assay

solute carrier family 18 (vesicular monoamine transporter), member 1. The vesicular monoamine transporter acts to accumulate cytosolic monoamines into vesicles, using the proton gradient maintained across the vesicular membrane. Its proper function is essential to the correct activity of the monoaminergic systems that have been implicated in several human neuropsychiatric disorders. The transporter is a site of action of important drugs, including reserpine and tetrabenazine (Peter et al., 1993 [PubMed 7905859]). See also SLC18A2 (MIM 193001).[supplied by OMIM, Mar 2008] (NCBI Entrez Gene Database, 6570)

Increased expression (250):
NES, SLC6A8, TIMM22, CDC20, GAL, SOX11, TFPI, SRC, SELENOP, PRDX2, SUB1, ALDH1A2, DNAJA3, HMGB1, FCGBP, A2M, IDO1, OLFM1, GNA11, FRS2, COPS7A, PTN, XIC, TXNIP, STK26,
IMPA2, SKP2, MAOB, RGS5, MYH11, FBXO11, OLFM4, KRAS, FGFR3, NBPF10, HNMT, HMGB2, LMNB1, SMCHD1, NANOG, FOXM1, CERK, PSRC1, TARDBP, FXYD6, RXRA, PIGB, SFRP1, PDGFD, KDM5A,
HMGCS1, MCM5, NUCKS1, NUP107, SLC24A3, ANP32E, RAP2A, ACTG2, DLK1, TRMT5, RNASE1, SERPINF1, HNRNPA3, ARHGAP44, SRRM1, TIMM17B, GATM, TUBGCP3, TRRAP, FMO2, PAFAH1B1, PLPP3, ISL1, EML4, CRABP1,
SRSF1, FAM234B, DBF4, ZNF589, PRKDC, ENO2, ABCB6, ADCY2, EPAS1, PBX1, GTSE1, DHRS11, GPC3, SI, DCLK1, PCOLCE2, CKAP4, EPHX2, ACTA1, SLC16A1, AKAP1, NCOA3, HMGN3, ADGRL2, MAN2A1,
MLEC, KCNMB1, UAP1, PHC1, XRCC6, PMP22, ANKRD10, MYBPC2, PYROXD1, JUND, RRM2, TBL1X, ADGRA3, SNHG14, LBR, C2CD5, KPNA6, EPHA4, AKAP8, SEPTIN9, PFAS, CPVL, COL4A5, LIN28A, DES,
PER3, ICE1, FHL1, HMG20B, SERBP1, CAPRIN2, SNRPA, PRR7, ACTC1, TERF1, GPD1L, SETBP1, KIF1B, TOP1, PDIA3, TMSB15A, DLGAP5, KTN1, TENT4A, LMOD1, HYOU1, MED22, IPO5, GATAD2A, C1QA,
NCAM1, PAX5, NIBAN1, ZZEF1, DUT, EIF4E, GANAB, TIPRL, DNAAF5, CCNA2, MCM6, PYGM, TCTA, CHKB, AGAP1, CNTNAP2, DCK, ITGA8, GTF3C1, INTS3, PLN, DENND1B, SYNM, GRAMD4, FOXF1,
NR3C2, TCEA1, MCM2, HDAC6, SPRY1, ADORA2B, F13A1, LUC7L3, CHRNA9, GNA13, TTN, LPCAT1, NUSAP1, SH3BGRL, AKR1B1, TMT1A, LRRC47, SYNE2, PTGDR, FUBP1, NAA15, KDM1A, ELAPOR1, DPYD, SEPHS1,
IL4R, RANBP1, CBX7, LRRC40, NPC1, EFNB2, AARS1, MEIS2, KCNQ2, VAMP1, NAA40, ELAC2, LIG1, LGR5, MSANTD2, TLE4, DYNC1LI2, HMGN2, BRD1, TTK, TRIB2, CXCL9, OBSL1, GSTT1, CACNA2D2,
TMA16, GNAS, TCERG1, KIF18B, ADAMDEC1, BCL2, CDK11A, SUPT16H, TNKS, EIF4G1, RERE, HNRNPD, KHSRP, MSH6, CALY, ADARB1, FOXN3, SLC3A1, DMPK, CASD1, MPPED2, H2AX, PRKD3, CD8A, GNAZ

Decreased expression (249):
HSPA1A, CEMIP, CXCL8, TM4SF1, HSPB1, MMP1, LCN2, DSP, S100P, CDKN1A, CLEC11A, ALCAM, INHBA, SLC1A1, ZMAT3, KLK10, HBB, ANXA1, RGCC, THBS2, LXN, IER5, ECM1, TPD52L1, TACSTD2,
TCIM, ABHD4, GPRC5A, SNHG32, LMCD1, CCN2, MX1, GJA1, AOPEP, ELF3, LAMC2, RPS27L, MYO1B, SMAD3, CEL, HSPA6, CLIC5, EVI2A, MAL, TP53I3, INPP4B, ATF3, CFB, IFI27, NEBL,
NID2, KRT7, NEDD9, H2BC12, ID3, POLDIP2, IFI6, ISG15, SRGN, QPCT, GUSBP3, S100A8, HMOX1, STEAP1, MT2A, IL1R1, H2AC6, CTSD, DEFB1, ARHGAP29, BPHL, PHLDA1, MYOF, TRIM16, MT1X,
MMP7, SPON1, MMP11, SRPX2, CTSL, IRS1, NT5E, TSC22D3, SAT1, FXYD3, VCAN, NRCAM, KLK8, CEP15, ATP6V0B, CD55, ANXA2P2, S100A9, CXCL5, NCF2, FDX1, MT1H, GSTO1, FHL2, PHLDA2,
CXADR, TRIM8, CRK, BID, MT1HL1, S100A11, FOXD1, ADM, MT1G, RGS4, SLC31A2, IFIT3, MYO6, METRN, CA12, ALDH3B1, ETHE1, CYP1A1, COL10A1, CARHSP1, DNAJC12, TNIP1, HACD2, IFI44, AKR1C1,
S100A14, RPP40, MSLN, CLDN1, KLF6, SULF1, NQO1, OAS3, SGK1, EMP1, IFIT1, SERPINE1, KLK11, H2BC5, CXCL2, PERP, S100A10, INHBB, UCP2, SP100, FOLR1, PAPSS2, CYP27B1, MT1F, MME,
TFRC, CAMK2N1, RELB, ACSL1, S100A2, CYBA, MVP, GMFG, LIMS1, HOXB7, SERPINA1, MGMT, SPP1, ZNF185, ALOX5, SERPINA5, KLK6, BCAS1, CYP4B1, SLPI, ADIRF, ADD3, TMEM204, SIK1, MX2,
MXRA5, IL1B, CKS2, EFNA1, CST1, NNMT, AKR1C2, SYBU, DCN, STON1, NEU1, HSPA12A, MSMB, ITGAV, CYP1B1, FOSB, F2R, SPOCK1, CAV2, ETFB, CSTB, BGN, RGS10, PSMB8, VAMP8,
STK10, UCHL1, KLK7, HOXB6, MRPL33, LAGE3, CXCL1, OSBPL3, CDK7, TXN, MBD2, RNF167, TNFRSF10B, DNAJB1, CNIH4, TRIM22, F2RL1, CSTA, HMGA1, TMEM14B, XPNPEP1, PLIN3, GADD45A, TNFAIP3, FSCN1,
SLC30A1, ECM2, RAB9A, PLK2, BIRC3, ISG20, SERPINB1, PLAUR, COL11A1, CLTB, FOSL2, PYCARD, LY96, TUFT1, SLC2A10, HTATIP2, CTSS, LRRC15, TDO2, SERINC5, SPR, MOXD1, IRF7, PIEZO1

Link: https://ncbi.nlm.nih.gov/gene/6570
